ZNF80
Homo sapiens, Enrichr library LINCS L1000 CRISPR KO Consensus Sigs

Set type: genes differentially expressed after knockdown, knockout, mutation or overexpression of the named gene
Resource: https://maayanlab.cloud/sigcom-lincs/#/Download

Up-regulated or higher (243):
TFF1, CTNND1, EGR3, TAGLN2, WLS, ARMCX1, TTN, CRK, PEG3, EGR2, SPRY2, NES, FGF1, GOLGA8A, RPS27L, RBP1, LY75, KLF2, CD93, OSBPL1A, MYL1, SERPINB1, DNAJC12, IL6ST, DLK1,
SELL, ITPKB, GASK1B, ANXA3, KPNA4, C3, MAP4K4, KRT17, COQ8A, LAMA2, MTUS1, SLPI, SVIL, ACTA2, IKBKE, KRT7, TACSTD2, RFTN1, GBP2, ACSL5, IER3, CLEC11A, PLIN3, SP110, SPATS2L,
GRAMD2B, TNFRSF21, ALDH1A3, MYL2, HSPG2, CSTA, F2R, DUSP10, ACTN1, CTSS, SRPX, TRIB2, CKM, TSC22D1, MYBPC1, SMC1A, RRAGD, KCTD12, CDKN1A, PLAC8, TBC1D4, IL1B, EMCN, CXCL5, MAFB,
TNFRSF10B, ATF3, CXCL13, PALLD, RASSF2, TNFAIP3, HSPH1, TSPAN8, CSRP3, DEFB1, ALDH3A2, SERPINA5, TRIP6, BHLHE41, RGS4, TREM1, ANO10, CCN1, CSRP2, HMOX1, PLAAT3, GPX7, BEX4, AQP3, THBD,
MAP7D1, PLAU, ANK2, ADRA2A, CXCL8, ITGA6, S100A7, POSTN, LCN2, CD55, MYO1B, CITED2, DNMT3A, CTSH, ADGRF5, HLA-F, FABP5, ANO1, MAFF, ALDH3B1, S100P, ASAP1, SH3GLB1, MLPH, THBS1,
MYOZ2, RELB, CCL20, GNAS, TRIM16, GABRP, PSMA7, HACD1, LTBP2, GOLT1B, CIAO2B, PLK2, RAB11FIP1, KLF6, CEACAM1, CHST15, JAG1, TNNC1, FGD6, PTX3, PLAUR, FXYD5, HSPD1, PLK3, THBS4,
TGFBR2, PRKCQ, POLG2, PTPRE, IL32, PRNP, CHD7, IFI27, CLDN10, IL1RN, MGP, MARCKSL1, KLHL24, TM4SF1, RIPK2, PODXL, LRP4, STAR, GALNT6, CCN2, PLAT, IGFBP4, ICAM2, SRPX2, CAPN3,
SCEL, LAMB3, FBN1, SLC19A2, KLK10, HSPA1A, RRAD, PRSS23, ACTA1, TGM2, HSP90AA1, ABLIM1, HSPA6, C5AR1, F2RL1, TNFSF10, DHRS3, TP53I3, IRS2, KLHL41, RGCC, SERPINB9, MPO, DKK1, FN1,
MGLL, BCL6, GULP1, SAMHD1, ARMCX2, PMAIP1, CD200, KLK7, G0S2, NPIPA1, PSMB8, IER5, FABP4, RARRES1, DNAJA1, LIMCH1, BIN1, ISLR, LXN, ME3, LPL, SMPX, PPP1R15A, LAMC2, CHP1,
SAMD4A, BAG3, ARHGDIB, CXCL1, KLF4, LGALS3BP, TNIP1, COX7A1, RBMS1, AZIN1, MVP, ETS2, CST6, BCL2A1, CYP4B1, CLIC5, ZDHHC6, MIA

Down-regulated or lower (248):
VRK1 SLC3A1 CDC25B USP9Y CBS RUNDC3B INA CLCN3 AKR1C3 TOP2A NUSAP1 PRC1 NOVA1 RACGAP1 GNAZ RBM38 ASPM TRIM2 HBD ID4 CFD ATP6V0A1 EPHB2 TWF1 LAMA4
TIMELESS FBLN1 CBX7 IFITM1 PBK LEPR PDE9A FKBP1B HNRNPA3 SLC38A1 PSPH SLC37A4 CENPU TSPAN13 DEK SLBP CLCA1 KIF20A ARHGEF12 NMU PRKCZ NSF OLFM1 ATP2B2 USP7
NDRG1 ABCC4 SSBP2 NPY PRDX2 NME4 PDPK1 AKR1C1 TF VBP1 SMAD6 NTS GNPTAB HBB TMEM14A HDDC2 FAM162A PAX5 PON2 HMGB3 HILPDA GCLC GZMB DLGAP5 NPTX1
LBR PPP1R1A PLOD2 DNAJA3 GLB1L2 NF2 ID1 TATDN2 WDR91 TNFAIP6 KCNMA1 IGFBP5 FBXO3 GAPDH JCHAIN EXOSC4 TMEM168 ASNS GZMH ING3 SP3 SNX11 FASN ZCCHC10 GLUL
SUV39H1 EIF2AK1 MAD2L1 SLC7A8 RWDD1 NRIP3 PGRMC2 LSM2 SH3BGRL PENK MKRN1 NRGN GPR88 AKR7A2 UNC119B TXNDC9 LMO3 FOXD1 SNX10 EEF1A2 TMEM106C TMEM158 THOC6 GINS1 DBF4
ADAMDEC1 AQP1 ZNF124 CFH ENO2 FABP6 TMEM106B EFR3A CACNA2D2 REXO5 TBL1XR1 ALDH1A1 AMD1 DDX3Y REEP1 TSPYL1 TGFBR3 KDM5D FNBP1L PGAM1 RPS4Y1 TMSB15A REG3A TLE5 EIF1AY
RRM2 SLC25A14 GLO1 NUCKS1 SCN3A DESI2 TGFB1 ABCB1 CHI3L1 GRIA2 CREBBP PDXDC1 GPSM2 SRP9 TBC1D31 TLE4 BCLAF1 FGFR3 E2F2 FOXF2 FCER1A COBLL1 MAP7 GLUD1 ELOVL6
SUB1 GNG10 MYBL1 CADM1 DTL PCP4 PLPPR1 KCND3 TPSAB1 APLP2 NEK2 RPA3 ACSM3 NUDT11 RBM34 CASP2 FXYD2 SYNGR3 PKMYT1 CRYM RAD21 CST3 VTCN1 TAF15 DNAJB14
STAG2 SELENOP DEFA5 PPP3CA HDHD5 KAT2B PHTF2 KRAS SCRG1 HMGB2 NDUFA5 AGPAT5 TXNIP SLC27A5 TPSB2 UBE2N CLU SLC6A8 SLC35D1 FECH CBX3 TM9SF3 VDAC3 MTCL1 CENPX
LBP ISCA1 SLC26A2 TPD52L1 NCKAP1 RAB26 XK GPNMB HELLS DCXR MRTFB PAX6 CKB PCNA TENM1 PPP1R3C ATP6V0E2 NPRL2 LTBP1 DYNLRB1 GUCY1B1 HMGCS2 HMBS
